# NDUFA5

Organism: Homo sapiens
Source: Harmonizome dataset LINCS L1000 CMAP CRISPR Knockout Consensus Signatures
Set type: gene perturbation
Association: gene-gene associations by differential expression of gene A following perturbation of gene B
Measurement: gene expression by L1000 assay

NADH dehydrogenase (ubiquinone) 1 alpha subcomplex, 5. This nuclear gene encodes a conserved protein that comprises the B13 subunit of complex I of the mitochondrial respiratory chain. The encoded protein localizes to the inner mitochondrial membrane, where it is thought to aid in the transfer of electrons from NADH to ubiquinone. Alternative splicing results in multiple transcript variants. There are numerous pseudogenes of this gene on chromosomes 1, 3, 6, 8, 9, 11, 12, and 16. [provided by RefSeq, Apr 2014] (NCBI Entrez Gene Database, 4698)

Increased expression (250):
RPS4Y1, EIF1AY, SELENOP, KDM5D, RTN2, DNAJA3, CXCL14, WT1, DLK1, DNAJC12, SEZ6L2, HNMT, CD40, RNASE1, THAP11, PBX1, TLCD3A, AQP3, CPS1, TGFBI, CLU, TNS3, CLC, BCAT2, AKR7A2,
CSF2RB, PLAGL1, TNFAIP6, SLC7A8, RBM47, ACTA1, CTBP1, NTS, IKZF1, ENO3, EREG, MARCKSL1, CXCL9, PLD3, NLGN4X, TNFRSF1A, FABP4, PDGFD, PPBP, DDX3Y, TFPI, GBP1, MEN1, MTCL1, KANK1,
KCNJ2, CPE, HOXC10, IMPA2, ADAMDEC1, PIGB, NPTX2, TLE4, CEACAM5, CHST15, HS2ST1, BANK1, FBXO11, MT1M, CD320, DEGS1, ZFP36L1, KLHL41, TM4SF1, NES, PLEK, PDE10A, DRAM1, TLR4, MYH2,
PTP4A2, USP9Y, SERPINE2, COL4A5, IDO1, CELSR1, PF4, IGF2BP3, CKM, AMMECR1, ADCY9, MYBPC1, LCP1, ABCC4, VCAM1, COL4A6, PCK1, FKBP10, C5AR1, SNX10, CCDC86, PEG10, GPR88, SLC39A8, SLC30A1,
CHN1, MELK, PGAP3, KRT23, GSDME, TTN, MYO10, NUPR1, PCSK6, GLS, OLFM1, PIR, SUB1, TNNT1, P3H4, ARNT2, KYNU, KRT10, BRD4, CXCL10, NTRK2, LAMP3, CBX5, MYL11, SCAND1,
GALNT1, C1orf115, CDR2L, TTTY15, PPP2R2B, ADGRG2, GIMAP6, IGFBP2, MAF, DAXX, DDAH1, RNPS1, KCNE4, SPRED2, ACSL5, ABCC3, SPAG16, CCL19, SFTPB, TGFB1, MAP3K5, ACSL4, SEL1L3, TSPAN4, MYL2,
ZMIZ1, NEFH, MEOX2, CYP1B1, ZNF512B, NVL, PTP4A3, PFN1, GSAP, SYNPO, PPP1R3C, P3H2, MEIS1, ATP2A2, TMPRSS4, TNNC2, SEMA3A, IL32, GSTM3, ELP1, NID1, TGFBR3, SEPTIN10, ZMPSTE24, TBC1D8,
GATM, TBC1D4, PIEZO2, CD302, LMO2, MARCKS, ARHGAP29, SMPX, MMRN1, NXT2, KRT1, APOD, CAMKK2, SERPINB9, PLA2G7, TMT1A, CPSF1, SPP1, FUT1, HCFC1R1, TPP1, VWF, LYZ, PTPRN2, MYL1,
CXCL11, MB, CRIM1, PDLIM5, G3BP2, SLC39A14, SLAMF7, PAPSS2, GJA1, LAMP5, SLN, CITED2, SERPINI1, CBR4, TMEM45A, VLDLR, GPC1, VPS28, OPN3, PPT1, TSPAN7, KIF20A, ORAI3, HERC5, CLIC5,
TSN, PLIN2, C2, KCNK3, SMARCA1, SLC16A4, CA11, PPIC, LRP5, SERBP1, FCER1A, CCN6, GZMA, ZZEF1, TDO2, KIF5B, TNFAIP8, FBXO46, CD36, RCAN1, ATP2A1, ANP32A, MGLL, CXADR, IGFBP4

Decreased expression (250):
CHP1, XIC, LCN2, LTF, THBS2, CD9, NUSAP1, NEAT1, LPXN, UBE2E3, XPO7, KRT19, CES1, ECM1, SYNE3, AP1S1, TFPI2, GPRC5A, CNN1, RB1, MUC1, CIB1, PRNP, ID3, EIF2S3,
MME, PCDH9, JAM3, FN1, TAGLN2, CKS2, DSTN, SCN3A, IKBKE, EIF5, PAMR1, POSTN, STEAP1, MMP7, ENO2, PGGHG, DNTT, ENC1, PMAIP1, ISG20, INHBA, OLFM4, IER5, TSPAN1, ADH1B,
SMC1A, STC1, GSN, EVI2A, SH3TC1, ZNF331, NR1D2, NAGK, EIF5A, NR4A3, DACT1, CCNB1, PTTG1, RNH1, RGS10, CTSS, SOX10, IFI30, POLR2J2, CORO1C, MMP1, ABCA8, TKTL1, BSG, FAM107A,
SULF1, OCA2, RMND1, CXCL8, ARMCX1, GPI, TGFBR2, ATP6V1F, AEBP1, GOLGA8A, NTM, IRF4, ATP5MG, MLXIP, HMGCS2, MOXD1, MYO1B, C21orf91, DNAJC15, PSMB7, UCHL1, NR4A2, GABRP, VTCN1, ATP5F1C,
EYA2, LRRN3, MICAL2, AK4, WFDC2, RGS1, PCNA, MEG3, ACP1, CSTB, IL13RA2, TMEM243, GULP1, CLDND1, HSPA1A, NANS, ANXA2P2, BEX4, F3, ASRGL1, SLC35A3, PCYOX1, CRYBG1, FAM162A, HSPA6,
ACD, ST6GALNAC2, FABP7, AKAP12, FBLN1, NQO1, ASPA, GDF15, RBM5, OAZ1, CD53, S100A10, KIF3A, KIF1A, MAN1A1, LGALS1, CCNH, GADD45G, AK1, MGST3, EPCAM, CCP110, CD52, PSMC2, S100A11,
IDH3A, ATP1B3, SLC2A3, CSNK1E, MIA, HGF, TJP2, ATP5PF, SSR3, PDP1, PSMA5, TRIM29, SH3GLB2, TRIM38, H2BC5, HTR2B, FIS1, APBB2, MAMLD1, FRMD4B, MAL, POLR1C, HLA-DRA, IFI16, ZNF536,
RNFT1, CA4, ZIC1, ADAM15, MYH11, NARF, CETN2, MYH10, DLD, CD177, WDR47, NPIPB3, DDIT3, ZFYVE21, PSRC1, ZNHIT1, C1QTNF3, TMEM50B, KLHL24, LAPTM5, FMO2, AKT3, SPINT1, ACTA2, AMDHD2,
HCRTR1, REEP5, FBP1, GALNT3, CA2, OSTF1, CCND2, SERINC5, TEX10, SCD, GSTP1, HP, COL6A3, PDZRN3, NR4A1, GPNMB, KCTD20, FHOD3, TUBB4B, DENND1B, BAMBI, NPRL2, GNA13, PFN2, TSC22D3,
UBE2S, SCAMP1, RPL10, CEMIP, GRK2, PSMF1, MAP1B, SHB, POLR2J, TRH, RELN, FOXG1, EHF, PLAU, MACIR, YIPF5, DCUN1D4, B2M, PSMB1, PHACTR1, HLA-DPA1, SMAD7, KDM6A, ARHGDIB, RNF125

Link: https://ncbi.nlm.nih.gov/gene/4698
